Gene set: LJP005 SKBR3 3H-GSK-690693-10
Species: Homo sapiens
Database: Enrichr library LINCS L1000 Chem Pert
Set type: genes differentially expressed after treatment with a drug or compound
Resource: https://clue.io/

Up-regulated or higher (56):
- CHMP2A (charged multivesicular body protein 2A)
- MYC (MYC proto-oncogene, bHLH transcription factor)
- UBA1 (ubiquitin like modifier activating enzyme 1)
- GJA1 (gap junction protein alpha 1)
- ZNF586 (zinc finger protein 586)
- NFKBIA (NFKB inhibitor alpha)
- TNNT1 (troponin T1, slow skeletal type)
- HOPX (HOP homeobox)
- AGTR1 (angiotensin II receptor type 1)
- RHOB (ras homolog family member B)
- PLBD1 (phospholipase B domain containing 1)
- QPCT (glutaminyl-peptide cyclotransferase)
- EDN1 (endothelin 1)
- ASPN (asporin)
- FOS (Fos proto-oncogene, AP-1 transcription factor subunit)
- KLHL9 (kelch like family member 9)
- FGFR3 (fibroblast growth factor receptor 3)
- BHLHE40 (basic helix-loop-helix family member e40)
- MTUS1 (microtubule associated scaffold protein 1)
- MGP (matrix Gla protein)
- KLF6 (KLF transcription factor 6)
- CYP4B1 (cytochrome P450 family 4 subfamily B member 1)
- CD24 (CD24 molecule)
- LAPTM4B (lysosomal protein transmembrane 4 beta)
- HLA-DRA (major histocompatibility complex, class II, DR alpha)
- PCSK6 (proprotein convertase subtilisin/kexin type 6)
- NNMT (nicotinamide N-methyltransferase)
- AHNAK2 (AHNAK nucleoprotein 2)
- ATF3 (activating transcription factor 3)
- MSLN (mesothelin)
- ZFP36 (ZFP36 zinc finger CCCH-type)
- LAMP5 (lysosome associated membrane protein 5)
- LGALS3BP (galectin 3 binding protein)
- NEFL (neurofilament light chain)
- H1-2 (H1.2 linker histone, cluster member)
- EPHA3 (EPH receptor A3)
- PRDX2 (peroxiredoxin 2)
- LGALS1 (galectin 1)
- IMPA2 (inositol monophosphatase 2)
- FOSL2 (FOS like 2, AP-1 transcription factor subunit)
- EFR3A (EFR3 homolog A)
- NEDD9 (neural precursor cell expressed, developmentally down-regulated 9)
- PECAM1 (platelet and endothelial cell adhesion molecule 1)
- ZFPM2 (zinc finger protein, FOG family member 2)
- GADD45B (growth arrest and DNA damage inducible beta)
- FOLR1 (folate receptor alpha)
- MCL1 (MCL1 apoptosis regulator, BCL2 family member)
- CYTL1 (cytokine like 1)
- SPARC (secreted protein acidic and cysteine rich)
- FOSB (FosB proto-oncogene, AP-1 transcription factor subunit)
- HLA-DPA1 (major histocompatibility complex, class II, DP alpha 1)
- CCN1 (cellular communication network factor 1)
- EIF5A (eukaryotic translation initiation factor 5A)
- LRRC17 (leucine rich repeat containing 17)
- SMYD3 (SET and MYND domain containing 3)
- COL5A2 (collagen type V alpha 2 chain)

Down-regulated or lower (47):
- BASP1 (brain abundant membrane attached signal protein 1)
- CBR3 (carbonyl reductase 3)
- CCL19 (C-C motif chemokine ligand 19)
- CDCA4 (cell division cycle associated 4)
- CHIC2 (cysteine rich hydrophobic domain 2)
- CRK (CRK proto-oncogene, adaptor protein)
- CSNK1E (casein kinase 1 epsilon)
- CSRP1 (cysteine and glycine rich protein 1)
- CX3CR1 (C-X3-C motif chemokine receptor 1)
- CXCL9 (C-X-C motif chemokine ligand 9)
- DHRS2 (dehydrogenase/reductase 2)
- EED (embryonic ectoderm development)
- EPS8 (EGFR pathway substrate 8, signaling adaptor)
- FOXG1 (forkhead box G1)
- GABPB1 (GA binding protein transcription factor subunit beta 1)
- HNMT (histamine N-methyltransferase)
- IGHM (immunoglobulin heavy constant mu)
- IGKV1-5 (immunoglobulin kappa variable 1-5)
- IGKV4-1 (immunoglobulin kappa variable 4-1)
- IGL (immunoglobulin lambda locus)
- IGLJ3 (immunoglobulin lambda joining 3)
- INHBB (inhibin subunit beta B)
- JADE2 (jade family PHD finger 2)
- KYNU (kynureninase)
- MAT2A (methionine adenosyltransferase 2A)
- MMD (monocyte to macrophage differentiation associated)
- NVL (nuclear VCP like)
- PBX1 (PBX homeobox 1)
- PDGFRA (platelet derived growth factor receptor alpha)
- PIP (prolactin induced protein)
- PXDN (peroxidasin)
- RAD51C (RAD51 paralog C)
- RARRES1 (retinoic acid receptor responder 1)
- RMND1 (required for meiotic nuclear division 1 homolog)
- S100A7 (S100 calcium binding protein A7)
- SLC20A1 (solute carrier family 20 member 1)
- SLC38A1 (solute carrier family 38 member 1)
- SOX11 (SRY-box transcription factor 11)
- SYNE3 (spectrin repeat containing nuclear envelope family member 3)
- TARDBP (TAR DNA binding protein)
- TBP (TATA-box binding protein)
- TFAP2A (transcription factor AP-2 alpha)
- TFPI (tissue factor pathway inhibitor)
- TRAF3IP2 (TRAF3 interacting protein 2)
- TXLNA (taxilin alpha)
- TXNIP (thioredoxin interacting protein)
- UFM1 (ubiquitin fold modifier 1)
